Organism: Homo sapiens
Source: Harmonizome dataset NIBR DRUG-seq U2OS MoA Box Gene Expression Profiles
Set type: drug perturbation
Association: gene-drug perturbation associations by differential expression of gene following drug perturbation
Measurement: gene expression by RNA-seq

Increased expression (266):
GAPDH, MYL6, TUBB, COX8A, LMNA, LSM7, PRRX2, CENPM, RHOG, RPL18A, KRT17, TBCB, SNRPB, RPL18, OAZ1, SERP1, FKBP1A, MRPL13, TIMM17B, RRP9, RPL37A, NT5DC2, PPDPF, VPS28, IMPDH2,
HMGA1, NAA10, CDC20, TRAP1, HSD17B10, UCK2, RPS15, TAGLN, CST3, UBXN1, APRT, MICOS13, RPL28, CLPTM1, CPNE1, SEC61A1, SSNA1, C19orf33, SCAND1, FES, FAAP20, ATP5F1D, CLU, PRAF2, FAM174C,
RABAC1, MYL9, TPM2, PKIG, RPS18, CCDC85B, BOP1, ATOX1, SLC3A2, ZNRD2, ZYX, EIF3C, DLGAP3, EIF3G, SRMS, PDLIM4, ARF1, CTSD, NUCB1, EIF5AL1, BCL7C, HSPB1, ERI3, PTOV1, MAPK12,
PMEPA1, GRINA, NDUFA11, THOC6, MFGE8, COX6B1, TIMP1, PAFAH1B3, UBE2C, NDUFB7, POLR2E, PEX14, MFAP2, CNPY3, DGCR6L, TIMM8B, AP2S1, CSK, EIF4EBP1, SNX8, LGALS1, ECI1, CIAO2B, MYDGF, TAF6,
TOMM40, PKMYT1, FSTL3, PRPF8, ROMO1, HSPA4, BSG, SCYL1, MVP, TMEM258, CUEDC2, RNF145, CLTB, GPAA1, SNRPA, NDUFB10, MZT2B, CIB1, ACD, NF2, FUS, AGTRAP, LRPAP1, CALR, CACNB3,
HDLBP, INTS11, APLP1, ADRM1, PHPT1, CORO1B, MDK, PES1, PPP4C, SURF1, MRPL12, PAXX, CARM1, SLC75A1, NAA60, DHPS, VAPA, KRT8, CDC34, HGS, A1BG, LINC02762, NCAPH2, GALE, PCOLCE,
UBL4A, EGFL7, APEH, MTLN, MPG, EIF6, PDZD2, CTSH, SDC4, DFFA, UBTF, CD320, ARL2, SSBP4, NELFB, CHAC1, CCT7, ASPSCR1, STX10, EXOSC4, CDC37, TMEM109, EHBP1L1, MVD, YIF1A,
GPC1, PLXNB2, MAP2K2, CLUH, MRPL4, GRN, NTMT1, ITGA3, DNLZ, ETF1, TNNT1, LGALS3BP, WASF2, CD81, EEF1A2, PCBP4, LMF2, PPIE, KLF16, ACTN4, CD151, PSMC3, KRT81, FADS2, OTOP2,
KRI1, TSPO, POLR2J, YIF1B, PLIN3, LRWD1, NIBAN2, LOC112694756, ETHE1, DLGAP4, RBM38, GNB2, PCSK1N, NCSTN, WDR46, CCDC167, TMEM205, WDR18, TUBG1, RAB8A, PSMD3, LAS1L, HYAL2, CSRP1, TSPAN4,
GUK1, SLC52A2, NFKB2, GHDC, CAPNS1, URM1, RPS19BP1, FANCA, BCAR1, RPP21, TMEM9, LONP1, SELENOM, AKAP8L, PRPF38B, SCAMP3, ACOD1, SLC6A3, JUN, YJU2, P4HB, LGALS4, PNPLA6, NDUFS7, LY6E,
LIN37, LEMD2, GSDMD, MRPL24, PRDX2, C1QL1, CYBC1, ASL, SLC10A3, MSLN, SSR4, CDC42EP2, CENPB, G6PC3, PHGDH, ATP5ME

Decreased expression (573):
TPT1, RPS4X, ANAPC13, EIF3L, RPL12, EEF1A1, RPL23, RPS12, CAV1, RPS8, LRRC37B, RPS6, TMA7, RPL9, MRFAP1, RPS3A, ZNF655, ASDURF, MSMO1, FTH1, UBE2Q2, RPF1, YWHAQ, CNBP, STMN1,
RRM2, TUBB6, EIF1, MTHFD2, MAPK1IP1L, TAF9, BTG3, OAT, UQCRHL, CDKN3, MELK, MED14, NBEAL1, TPM1, RAN, ADH5, RPS23, BOLA3, TYMS, MCUR1, PRAME, SRSF2, PPP1CC, GTF3A, AK1,
TRAM1, CDC42, RPL22, MORF4L1, RPS27A, TMEM50B, CSDE1, HINT1, GNAS, DDX56, KTN1, CEP76, DDX5, U2SURP, CAPZA1, XPO1, OLA1, TAF13, ANXA5, SRSF3, DYNLL1, C12orf75, TRA2B, FSTL1, ATP6V1G1,
EID1, TM4SF1, RTRAF, SND1, HMGB1, RRAGA, HMGB2, NRAS, PPA1, CDK4, PCLAF, CCT2, RPL7, YBX1, MATR3, PCLO, RPL3, ANXA7, CIAO2A, MPC1, ANXA10, COX11, SLC25A3, CYTL1, IER3IP1,
GLS2, SUMO2, UQCRH, GLRX5, LSM5, RPS20, ACAA2, SRSF9, CSNK1G3, YY1, EI24, TAF7, ATP5PB, RMP64, SMYD2, PDS5A, ATP5PF, AKR1B1, CAPN2, MAP4K5, FBXL3, ORC4, ENAH, TMEM230, UBE2E3,
ITGAE, LSM1, PLIN4, TSG101, EIF4G2, RPL27A, RPS7, CMSS1, ZBTB35, EEF1D, XRN2, ZNF473, TMEM45A, TUSC3, TSPYL5, IMMT, VTI1B, RBBP4, SOD1, NDN, HSBP1, KRT10, URI1, COA3, SUN3,
NDUFA12, RPL6, FECH, VBP1, RAB8B, SCAF4, PPP2CA, TMEM106C, PAIP2, RPS17, LRRC42, DNAJC19, BEST1, EIF3F, CGGBP1, PRDX1, NPM1, KCNK1, NHSL2, CFH, DUT, MTHFD1L, GTF2A2, WTAP, RABGAP1,
TXNDC17, UQCRQ, B2M, PTMA, TP53INP2, TMEM14A, HMGN3, SF1, FUNDC2, ACSL3, MRPS10, LAMTOR5, GPSM2, MRPS16, CTNNAL1, HIF1A, RHOA, C1QBP, RPS27L, RHOBTB3, CFAP20, PTPMT1, HMGN1, MRPL15, ARPC5,
RPS24, WRNIP1, XAGE5, JPT2, YTHDF3, ARPC2, ZNF33A, MOB1A, NCBP2, RTN4, TMEM200C, UBE2D1, MPP3, NCK2, CDK7, ISCA1, SPNS1, PHYH, CITED2, PFN2, SBDS, PTBP3, PPIA, SELENOI, SLC25A21,
JTB, NOL7, MRPL20, SPARC, UGGT1, LDLR, HNRNPA3, TRMT5, CYP26B1, RSF1, RNF4, SPAG9, KANK2, PRDX3, HAUS4, SMG1, PTGES3, NIFK, DNAJB6, ANKS1A, GLO1, CLNS1A, MAGEA4, EEF1B2, YTHDF1,
NDUFAF7, LAMTOR3, GGPS1, CALM2, RPL4, ARL6IP1, MSL3, SEC11C, PSMA1, OSBPL10, REXO2, SRFBP1, UBR5, TYW3, PKN2, HLA-B, NIT2, PPP1R14C, DARS2, DBI, COA4, CCT6A, PPP1CB, GATB, AASDHPPT,
CBX3, FBXO7, NNT, EXOSC7, GCLM, CHCHD2, SON, WDR26, MRPL50, BLOC1S6, ELAVL1, PRKD3, IRF2BP2, WDR59, WDR45B, DCK, PCMT1, CNN3, CISD2, ADGRA3, PRPF3, CLPTM1L, PYURF, SLC71A2, SEPTIN2,
TMA16, TMEM14B, SEPTIN11, MAGEA3, NSUN2, RAB5IF, MORF4L2, TCP1, NDUFS3, RPL5, LDHA, NAP1L1, SAV1, SRP19, GLYAT, ARL10, CDC6, ICMT, DYNC1H1, TMEM219, FOCAD, TMEM41B, MPP7, DCAF12, BIRC5,
EIF3H, MCFD2, TPD52, SSH2, G3BP1, LPGAT1, MTAP, SIK2, TELO2, RPS13, VANGL1, SPIDR, RNF7, OSTC, TBP, KDSR, RAB7A, ILDR2, ATG14, SH3BGRL, HNRNPR, SNRPG, CYB5B, ALDH9A1, IL11RA,
TUBE1, KDM5B, PPP4R1, PRKAG1, PSMB4, COX5A, ENOPH1, CACYBP, PNRC2, MASTL, SUGT1, NUP37, JPH4, MAGEF1, METTL16, KIF4A, RAD21, RPL32, DERL2, ANP32B, SFR1, ASAP1, RAPH1, DHX29, RHNO1,
ARPC3, CENPW, ACAD8, TOP2A, UQCRFS1, CENPN, CYCS, EIF4ENIF1, DPH3, BUB3, MPC2, AP3S1, USP34, XRCC5, CYB561D1, RCAN2, COA6, TOMM5, SET, RPL26, KPNA2, DCUN1D5, TMED2, CISD1, SEC61A2,
ATP1B3, HMGB3, MRPS6, TVP23C-CDRT4, NEU3, RAB32, CNIH3, AP2B1, CTPS1, MTF2, SLMAP, TARDBP, CCNDBP1, RNGTT, KDELR2, CHRNB1, SEC22C, BNIP3L, EBNA1BP2, RFC5, YIPF5, MRE11, PPP4R3B, COL8A1, GNB1,
EIF4E2, SPC25, CCT4, KHDRBS1, CNOT8, ZNF664, BEX2, TRIAP1, ACTR3, USP39, TXNL4A, SELENOK, LTA4H, NGDN, CAMTA1, SMIM3, ACO1, TIMP3, TOMM7, RECK, CALCOCO2, VMP1, UBE2V2, SVIP, PBK,
ASPH, SELENOS, BOD1L1, POM121C, SLC38A2, PTS, ZNF644, HHAT, MED28, TNFRSF25, RNF2, CMAS, SENP6, CALM1, CCDC6, ATMIN, TMSB4X, GSPT1, HSP90AB1, STAMBP, SMIM12, SRP14, NMT2, TMED10, YME1L1,
MAGEA1, ABI2, CENPS-CORT, SMCO4, HACD3, GNL3, SNRNP35, HMGN2, HNRNPA2B1, C11orf58, LETMD1, ZIM3, PDCD5, YBX3, ERH, LAP3, HNRNPA1, GHITM, SLF2, SCGB1D1, COX6C, INPP4A, SNX5, IGBP1, SRI,
C6orf62, STAT5B, COMMD7, LEPROTL1, TSC22D1, TM9SF2, SRBD1, KNSTRN, MCM8, TNRC6A, NDUFAB1, PAPSS1, FBXO25, G2E3, RPL17-C18orf32, MYCBP2, DEMA1, CHCHD1, UHMK1, BNIP3, NOL11, MOSMO, LZIC, NPC2, GTF2E2,
DGUOK, KNTC1, YIPF4, RAB1A, GMNN, PSMB5, ZNF766, NR1D2, RFK, SNX3, RANBP2, NUP58, EIF4EBP2, SNRPA1, RNF11, SKA2, LIMS1, ZNF613, TMPO, GABRA5, EBPL, TLK2, DGKA, SEMA4D, ARCN1,
RPL10A, POLR2K, ADIPOR1, LOX, PSEN1, CDH2, RNF103-CHMP3, MAP2K1, RASGEF1A, CCDC62, PTRHD1, CDK1, CEP55, DDHD1, TPGS2, ZNF547, NADK, COX7A2L, TACC3, SAP30, RPN2, RAB6A, ACSL1

Set: AB-84-PK04_10uM
Dose=10uM, 8-(2,4-dimethylpyrimidin-5-yl)-N-[(2-fluoro-6-methoxyphenyl)methyl]-[1,2,4]triazolo[4,3-a]pyridin-5-amine, EED gene inhibitor targeting EED (Novartis, 132256889)
Link: https://pubchem.ncbi.nlm.nih.gov/compound/132256889
